# CPC002 HCC515 24H-beclomethasone dipropionate-10.0

Organism: Homo sapiens
Source: Enrichr library LINCS L1000 Chem Pert
Set type: genes differentially expressed after treatment with a drug or compound
Resource: https://clue.io/

Up-regulated or higher (95):
- REEP4 (receptor accessory protein 4)
- INPP5B (inositol polyphosphate-5-phosphatase B)
- BTF3P11 (basic transcription factor 3 pseudogene 11)
- JUN (Jun proto-oncogene, AP-1 transcription factor subunit)
- EDA2R (ectodysplasin A2 receptor)
- RASA1 (RAS p21 protein activator 1)
- SSTR3 (somatostatin receptor 3)
- FBXL12 (F-box and leucine rich repeat protein 12)
- PRDX1 (peroxiredoxin 1)
- NUDT7 (nudix hydrolase 7)
- RPL18 (ribosomal protein L18)
- LILRB3 (leukocyte immunoglobulin like receptor B3)
- LGI1 (leucine rich glioma inactivated 1)
- CYP1A2 (cytochrome P450 family 1 subfamily A member 2)
- NFIB (nuclear factor I B)
- RPA1 (replication protein A1)
- APOBEC3B (apolipoprotein B mRNA editing enzyme catalytic subunit 3B)
- RFPL2 (ret finger protein like 2)
- FBN1 (fibrillin 1)
- RIMS2 (regulating synaptic membrane exocytosis 2)
- ARID5B (AT-rich interaction domain 5B)
- ADRA2B (adrenoceptor alpha 2B)
- BTBD2 (BTB domain containing 2)
- ITCH (itchy E3 ubiquitin protein ligase)
- ADCY9 (adenylate cyclase 9)
- IL16 (interleukin 16)
- PLSCR2 (phospholipid scramblase 2)
- DNAJA2 (DnaJ heat shock protein family (Hsp40) member A2)
- ESR1 (estrogen receptor 1)
- GTF2H2B (general transcription factor IIH subunit 2B (pseudogene))
- CCL18 (C-C motif chemokine ligand 18)
- WIPF2 (WAS/WASL interacting protein family member 2)
- CLUL1 (clusterin like 1)
- APOE (apolipoprotein E)
- CLSTN3 (calsyntenin 3)
- PKLR (pyruvate kinase L/R)
- CYTH1 (cytohesin 1)
- DPYSL3 (dihydropyrimidinase like 3)
- RFX1 (regulatory factor X1)
- EDA (ectodysplasin A)
- WNT7A (Wnt family member 7A)
- APOBEC3A (apolipoprotein B mRNA editing enzyme catalytic subunit 3A)
- FAM184A (family with sequence similarity 184 member A)
- AGO2 (argonaute RISC catalytic component 2)
- CERS4 (ceramide synthase 4)
- SOX11 (SRY-box transcription factor 11)
- EPS15 (epidermal growth factor receptor pathway substrate 15)
- CCDC144A (coiled-coil domain containing 144A)
- RGS5 (regulator of G protein signaling 5)
- EHD2 (EH domain containing 2)
- IFRD2 (interferon related developmental regulator 2)
- SLC3A2 (solute carrier family 3 member 2)
- SLC38A6 (solute carrier family 38 member 6)
- FOSL1 (FOS like 1, AP-1 transcription factor subunit)
- AFF1 (ALF transcription elongation factor 1)
- HNRNPA3 (heterogeneous nuclear ribonucleoprotein A3)
- PHKB (phosphorylase kinase regulatory subunit beta)
- SERPINB3 (serpin family B member 3)
- EPB41L3 (erythrocyte membrane protein band 4.1 like 3)
- KIF1B (kinesin family member 1B)
- PLXNB1 (plexin B1)
- RAP1GAP (RAP1 GTPase activating protein)
- CACNG5 (calcium voltage-gated channel auxiliary subunit gamma 5)
- APEH (acylaminoacyl-peptide hydrolase)
- AURKA (aurora kinase A)
- ADRA1A (adrenoceptor alpha 1A)
- SMNDC1 (survival motor neuron domain containing 1)
- PLXDC1 (plexin domain containing 1)
- NQO2 (N-ribosyldihydronicotinamide:quinone dehydrogenase 2)
- ATP2B2 (ATPase plasma membrane Ca2+ transporting 2)
- SLC22A1 (solute carrier family 22 member 1)
- C14orf93 (chromosome 14 open reading frame 93)
- ATXN10 (ataxin 10)
- LHCGR (luteinizing hormone/choriogonadotropin receptor)
- SIKE1 (suppressor of IKBKE 1)
- IFT81 (intraflagellar transport 81)
- PLXNA1 (plexin A1)
- RREB1 (ras responsive element binding protein 1)
- TRIM13 (tripartite motif containing 13)
- ARFIP1 (ARF interacting protein 1)
- PIGV (phosphatidylinositol glycan anchor biosynthesis class V)
- CNOT8 (CCR4-NOT transcription complex subunit 8)
- PDIA5 (protein disulfide isomerase family A member 5)
- COPZ2 (coat protein complex I subunit zeta 2)
- NPEPL1 (aminopeptidase like 1)
- PLS1 (plastin 1)
- ADH5 (alcohol dehydrogenase 5 (class III), chi polypeptide)
- HFE (homeostatic iron regulator)
- WSB2 (WD repeat and SOCS box containing 2)
- HNF4A (hepatocyte nuclear factor 4 alpha)
- WASHC3 (WASH complex subunit 3)
- POLR2E (RNA polymerase II, I and III subunit E)
- PCM1 (pericentriolar material 1)
- PAGR1 (PAXIP1 associated glutamate rich protein 1)
- OR10J1 (olfactory receptor family 10 subfamily J member 1)

Down-regulated or lower (78):
ABCA5, ABCA6, ABHD6, ACOT13, ADAM23, ADCK2, ADCY2, AHSG, AIF1, ANKRA2, ANKRD12, ANKRD27, APAF1, ARHGEF6, ARID1A, ASPN, ATP2A3, BBS7, BCLAF1, BICD2, BOP1, CACYBP, CAD, CALU, CALY,
CARMIL1, CD163, CD36, CEBPB, CFLAR, CHD5, CHRNA4, CIZ1, COCH, COL10A1, COL11A1, COL16A1, COX7C, CPNE6, CREB1, CYP3A43, DAPK3, DAXX, DOCK6, DTX2, DTX3, ERLIN1, FAM149B1, FDFT1, FGA,
GM2A, GPATCH3, GPRASP3, HLA-DRA, KCNQ3, MVB12B, NOSIP, NOX4, NTRK2, PIGB, PPWD1, PRB1, PROS1, PSME2, PUF60, PXN, SH3BP5, SLC37A4, SMC1A, ST6GALNAC2, TCERG1, TFAP2A, TFDP1, TGFB1, TRAPPC6A,
XBP1, ZZEF1, ZZZ3
